Organism: Homo sapiens
Source: Enrichr library RummaGEO DrugPerturbations 2025
Set type: genes differentially expressed after treatment with a drug or compound
Resource: https://rummageo.com/

Up-regulated or higher (535):
AAMP, AATF, ABCC1, ABCG2, ABHD3, ABHD4, AEN, AIFM2, AIRIM, AKR1B1, AKR1C1, AKR1C2, AKR1C3, AKTIP, ALKBH6, ANXA7, ARL8A, ARTN, ASB6, ATG16L1, ATMIN, ATP1B1, ATP6V0B, ATP6V0E1, ATP6V1C1,
ATP6V1E1, ATP6V1G1, ATP6V1H, AUNIP, B4GALNT1, B4GALT5, BAMBI, BCAR3, BCAS2, BCL7A, BIN1, BRD1, BRF2, BRIX1, BSDC1, BSPRY, C4orf54, C5orf22, C6orf89, CALCOCO2, CALHM5, CAMK2G, CAPN7, CAPZA2, CARD11,
CBLL1, CCL20, CCL26, CCL5, CCN3, CCNDBP1, CCNE1, CCNJ, CCZ1B, CD276, CD55, CD8A, CDC16, CDC34, CDK12, CEACAM1, CEACAM5, CEBPZ, CERS2, CFAP157, CFAP73, CGNL1, CHD1, CHD8, CHKA,
CHMP1B, CHMP4B, CHMP5, CHMP7, CHRNB4, CLDN4, CLIP1, CLMP, CMAS, CNBP, COL4A1, COLEC12, CPEB4, CREG1, CREM, CRLF3, CRTC3, CSF3, CT47A12, CXCL11, CYP4F11, CYSRT1, DCAF12, DCUN1D1, DDX20,
DDX60, DEPDC7, DESI2, DGKG, DHRS7, DHRS9, DHX29, DIP2B, DLGAP3, DNTTIP2, E2F1, EAF1, EDC3, EEIG1, EFL1, EGF, EIF2B2, EIF4ENIF1, EMC7, ENTPD6, EPCAM, ERVFRD-1, ETV4, EXOC6, FA2H,
FAH, FAM124A, FAM174A, FAM174B, FAM219A, FBXL5, FBXO33, FBXO6, FDX1, FGA, FGFRL1, FHIP2A, FNDC3A, FOXL1, FTH1, FTL, FUT3, FXR2, FYB1, GABARAPL1, GALNT12, GATC, GCLC, GCLM, GGTA1,
GID4, GK, GLCCI1, GLRX, GNPDA1, GOLGA7, GOLT1A, GPAT3, GPATCH3, GPNMB, GPX2, GRB10, GSK3A, GTF2B, GTF3C3, GUCY1A1, GULP1, GYG1, HERC4, HERC5, HHEX, HID1, HKDC1, HMGA1, HMOX1,
HOXD11, HOXD9, HPS5, HSD11B2, HSDL1, HSPB8, HTATIP2, IDH1, IFI44, IFIH1, IFIT1, IFIT2, IFIT3, IFNLR1, IGFL2, IGHMBP2, ILDR1, INTS10, IP6K1, IPPK, IQCB1, ISG15, ISG20, ITM2A, ITM2C,
ITPR1, JADE3, JKAMP, JOSD1, KCNQ4, KCTD5, KEAP1, KLC3, KLHL21, KPNA4, KRT18, KRT7, KRT80, KRTAP11-1, KYNU, LACTB, LCN2, LGI4, LHFPL2, LIN52, LIPH, LONRF1, LRFN1, LRRC8B, LRRC8E,
LSM1, LSM12, LYAR, LYSET, MACO1, MAFG, MAL2, MAML3, MAN2A2, MAP2K3, MAP3K10, MAP3K21, MAP4K4, MAP7D1, MARCHF5, MARVELD3, MBD4, MED17, MED27, MED6, MGST1, MIER3, MISO1, MISP, MLLT11,
MMADHC, MOAP1, MOB3C, MPHOSPH6, MPZ, MRNIP, MRPS35, MUC13, MUC21, MXD1, MYO5C, MYPN, NAA20, NAA25, NAF1, NANOS3, NCF2, NDFIP1, NDUFV2, NECAP1, NEXN, NFKBIZ, NGDN, NGRN, NHLRC1,
NKX1-2, NLRC5, NPAS2, NPLOC4, NQO1, NR4A1, NRG2, NSFL1C, NUB1, OAS1, OASL, OCLN, OSBPL11, OSBPL2, OSGIN1, OSR2, OVOL2, PACC1, PAIP1, PANK1, PANX2, PARD6A, PAX5, PCDHB16, PDE8A,
PDIK1L, PELO, PEX5, PFDN1, PFDN2, PFDN4, PFDN6, PFN2, PHF1, PHGDH, PHKA1, PHTF1, PHYHIPL, PICK1, PIGH, PIK3R3, PIP4K2C, PIP4P1, PIR, PITPNM2, PKN1, PLAA, PLAAT2, PLAAT4, PLAUR,
PLCB2, PLCG2, PLEKHA3, PLEKHA7, PNO1, PNPLA8, POLG2, POLR2C, POLR3E, POPDC3, PPCDC, PPM1H, PPP1R3D, PPP2CA, PRDM4, PRELID3B, PRKAG2, PRMT5, PRR15, PRR23A, PRSS22, PRSS55, PRUNE1, PSMA5, PSMB4,
PSMB5, PSMB7, PSMC4, PSMD11, PSMD3, PSMD4, PSMD5, PSMD6, PSMD7, PTGER4, PTGES, PTGR1, PUS3, PVR, PXK, RAB18, RAB5IF, RAB8B, RABGEF1, RABIF, RAD23B, RAET1L, RASAL1, RBM11, RETREG2,
RFFL, RFK, RGS1, RHEB, RHEBL1, RHOF, RIPK2, RMC1, RMP24, RND1, RNF103, RNF114, RNF148, RNF208, RNF223, RNF224, RNF25, RNF7, RPAP3, RPL17-C18orf32, RRAGC, RSAD2, SAMD9, SAR1A, SATL1,
SCAMP2, SDC4, SDE2, SELENOM, SEMA3B, SEPHS2, SEPTIN4, SETD3, SGK3, SH3KBP1, SHPK, SIX2, SKAP1, SLC12A8, SLC25A25, SLC25A33, SLC25A38, SLC34A3, SLC35A2, SLC35D2, SLC35E4, SLC48A1, SLC4A1AP, SLC66A1, SLC71A1,
SLU7, SMCR8, SMG8, SMIM26, SMOX, SMURF1, SNRPA1, SNX4, SNX9, SOWAHB, SP140, SP6, SPAG9, SQOR, SQSTM1, SRGN, SRL, SRMS, SRP54, SRXN1, STAM, STAU1, STK26, STRIP1, STX11,
STX18, SYF2, SYNM, TACC2, TALDO1, TANGO2, TAX1BP1, TBC1D30, TBCA, TBCC, TDRD7, TFEC, TFG, TFIP11, TGFBRAP1, TIPE3, TMCC1, TMEM115, TMEM125, TMEM171, TMEM203, TMEM219, TMEM38B, TMEM41A, TMEM45B,
TMEM62, TMPRSS13, TNFRSF8, TNFSF14, TNPO1, TOM1, TPMT, TPRA1, TRIM13, TRMT6, TSG101, TSKU, TTC1, TTC39A, TUSC3, TXN2, TXNL1, TXNRD1, TYW1, UAP1, UBAP1, UBE2D1, UBE2F, UBE2J1, UBE2O,
UBL4A, UBOX5, UBQLN1, UBXN4, UCHL1, UGDH, UQCC4, URGCP, USP32, USP38, VMA12, VPS33B, VPS37A, WARS1, WASHC2A, WIPI2, WNK1, XKR8, ZBTB32, ZBTB39, ZC3H12C, ZCCHC17, ZDHHC18, ZDHHC9, ZFAND6,
ZFYVE19, ZFYVE26, ZFYVE9, ZNF410, ZNF622, ZNF710, ZNF74, ZNF746, ZNFX1, ZSWIM6

Down-regulated or lower (425):
ABCA10, ABCA5, ACAP3, ACTBL2, ACTMAP, ADAM28, ADAM9, ADAMTSL4, ADGRL3, ADGRV1, AGA, AGAP9, AGER, AGO4, AHNAK, AHNAK2, AK4, AKAP6, ALDH4A1, ALDH7A1, ALDOC, ALG13, ANKH, ANKRD36, ANKUB1,
ANXA8L1, APCDD1, APOD, APP, ARLN, ARPC1B, ATM, ATP1A4, ATRN, AUTS2, BACE2, BCL11B, BDKRB1, BDKRB2, BMP1, BMPR2, BNIP3L, C17orf114, C21orf58, C3, CA9, CALB1, CALCRL, CALD1, CAMK4,
CAV1, CAV2, CAVIN1, CAVIN3, CBX5, CCDC3, CD109, CD44, CD59, CD74, CD82, CDH15, CDK6, CDON, CDSN, CEL, CERS6, CFH, CFI, CHD3, CHST7, CIRBP, CKMT1B, CLCA2, CLCA4,
CLSTN1, CNN3, CNTNAP1, CNTNAP3, CNTNAP3B, CNTNAP3C, COL12A1, COL17A1, COL27A1, COL3A1, COL4A5, COL4A6, COL5A1, COL7A1, COPA, COQ5, CPA4, CPM, CREB1, CRIM1, CTBP2, CTSH, CXADR, CXCL1, CYP2S1,
DACH1, DAND5, DCN, DDB2, DGLUCY, DLC1, DLK2, DNASE1L1, DOCK1, DPYD, DPYSL2, DSC3, DSG3, DSPP, DST, DYNC2I1, ECM1, EFCAB13, EFEMP1, EFHC1, EFNA3, EGLN1, EGLN3, EPB41L2, ERAP1,
ERAP2, ERO1A, EYA4, F2R, F5, FAM13A, FAM20C, FAT1, FAT2, FBLN5, FBN1, FCGBP, FER, FGF11, FGFBP1, FGFR3, FILIP1L, FKBP9, FLG, FLRT3, FMO3, FOXO6, GABRE, GALC, GALNT2,
GALNT5, GANAB, GASK1B, GBE1, GJA1, GLB1L, GLG1, GLUL, GOLGA8N, GOLIM4, GPR143, GPR87, GXYLT2, GYS1, H2AC11, HAPLN3, HEPHL1, HIRIP3, HIVEP3, HOOK3, HP1BP3, HTRA1, IFITM2, IFT172, IGFBP5,
IGFL1, IKBIP, IL1RAP, IL32, INPP4B, INTS6L, IPCEF1, IRAG2, IRS1, ITGA1, ITGA6, ITGAV, ITGB1, ITGB2, ITGB4, ITGB6, ITGBL1, ITM2B, ITM2C, ITPR2, JAG1, JAG2, KCNA3, KCNJ2, KCNK6,
KCTD11, KCTD12, KDM3A, KDM4B, KIAA1217, KIAA1549L, KIRREL1, KITLG, KLF8, KLHL13, KLHL4, KLRC2, KREMEN1, KRT5, KRT77, LAMB1, LAMC1, LAMC2, LAMP2, LCAT, LCE1C, LDHA, LFNG, LGALS1, LGALS7B,
LHFPL6, LIMS1, LNX1, LOX, LOXL2, LPIN3, LRRC31, LTB4R, LTBP1, LUZP2, LY75-CD302, MAF, MAMDC4, MAP2K6, MAP3K6, MBNL3, MCC, MED12L, MEGF8, MMACHC, MMP12, MMP9, MOB3A, MPG, MRGPRX3,
MSMB, MT1X, MTR, MYCBP2, MYO10, NDRG1, NECTIN1, NELL2, NEMP2, NEURL1B, NFASC, NFKB1, NHS, NLRP4, NMNAT2, NOMO1, NRAS, NREP, NT5DC1, NTF4, NUCKS1, OLFM4, P2RY2, P4HA1, P4HA2,
PALMD, PCDHB14, PCDHGC4, PDGFRA, PDLIM1, PDPK1, PDZK1IP1, PEG10, PFKFB4, PGF, PGK1, PHACTR3, PHLDB1, PIK3C2G, PLAGL1, PLCE1, PLK2, PLOD1, PLOD2, PLP2, PLTP, PLXDC2, PNISR, PPFIA4, PPFIBP1,
PPIP5K1, PRCP, PRND, PRSS12, PRXL2A, PSG4, PTCHD4, PTPN13, PTPN14, PTPN5, PTPRB, PTPRG, PTPRK, PTPRQ, PTPRU, RAB30, RAB40AL, RAB7B, RAPGEF4, RASSF9, RBMS1, RBMS3, RBP1, RIMKLB, RIN2,
RMDN1, RNF103-CHMP3, RNF128, RNF152, RNF183, RPN2, RPS27, RPS6KA2, S100A7, SDC3, SELENOH, SELENOP, SELENOW, SEMA4B, SEMA5B, SEMA6A, SERPINA1, SERPINB13, SESN3, SH3RF2, SHANK3, SIAE, SLC1A3, SLC26A2, SLC2A5,
SLC38A4, SLC44A5, SLC5A12, SLC60A1, SLC6A8, SLITRK6, SLPI, SLURP2, SMIM29, SNCAIP, SORL1, SOX2, SOX4, SPAG17, SPARC, SPDYE18, SPINK5, SPTLC3, STARD5, STMN3, SULF2, SULT1A3, SUMF1, SUMF2, SYNJ2BP,
SYNPO, SYT8, SYTL5, TAF9B, TAPBP, TAPBPL, TBX20, TCAF2, TEK, TENM2, TERT, TGFB3, TGFBI, THOC6, THSD4, TIA1, TIPE1, TLN2, TMEM45A, TMPRSS11A, TMPRSS11D, TNIK, TNNI2, TNNT3, TNS1,
TNS2, TP73, TPRG1, TRAM2, TRIM25, TRIM56, TRIM66, TRIM7, TRPM4, TSPAN1, UGGT2, UNC80, UTRN, VAV3, VIM, VLDLR, VWA2, WASF2, XIAP, YBX3, ZFTA, ZNF528, ZNF599, ZNF608, ZNF75A

Gene set: GSE192362 1 V 0 ERASTIN HUMAN
Study: GSE192362
